GSE216043 3 V 1 CISPLATIN HUMAN
Homo sapiens, Enrichr library RummaGEO DrugPerturbations 2025

Study: GSE216043
Set type: genes differentially expressed after treatment with a drug or compound
Resource: https://rummageo.com/

Up-regulated or higher (1282):
AAK1 ABCF2 ABCG2 ABHD11 ABHD17A ABHD2 ABHD5 ACER3 ACKR2 ACOX1 ACTN1 ACTN4 ACTR2 ACTR3 ACTR6 ADAM9 ADAMTS1 ADAMTSL4 ADAP2 ADD1 ADGRG1 ADI1 AEBP2 AFAP1L1 AFTPH
AGAP1 AGPAT5 AHDC1 AIF1L AKAP11 AKAP17A AKAP9 AKR1B1 ALAD ALDH3B1 ALDH5A1 ALG11 ALG5 ALG8 ALPG ALPK3 AMDHD2 AMOT AMOTL1 AMOTL2 ANKH ANKHD1 ANKRD17 ANKRD33B ANKRD39
ANKRD49 ANO6 ANP32A ANP32B ANPEP ANXA11 ANXA2 AP5B1 AP5S1 APLP2 APOBR APOD APOL4 APRT ARF6 ARFGEF3 ARHGAP10 ARHGAP18 ARHGAP5 ARHGEF12 ARHGEF17 ARID1B ARID3A ARL11 ARL4C
ARL6IP1 ARL6IP5 ARPC1B ARPC2 ARPC5 ARPC5L ARSK ARV1 ASAP1 ASB6 ASMT ASXL1 ATAD2 ATAD3B ATG12 ATMIN ATOX1 ATP11C ATP1B3 ATP2B4 ATP2C1 ATP5F1D ATP5F1E ATP5MJ ATP6AP1
ATP6V0E1 ATP6V1A ATP6V1B1 ATP6V1C2 ATP7B ATRIP B2M B3GALT6 B3GAT2 B3GNT2 B4GALT1 BAD BAG1 BAG2 BAG5 BAHCC1 BATF BAZ1A BAZ1B BBX BCAP31 BCKDHB BCL9L BCLAF1 BEND6
BEST1 BEX2 BIRC3 BKGD BLNK BORCS7 BPNT2 BRCA2 BRCC3 BRD2 BRD9 BTBD6 BTG1 BZW1 C11orf52 C14orf180 C18orf32 C19orf12 C1GALT1C1 C1orf21 C1orf56 C1QL3 C21orf58 C2CD2 C2orf72
C6orf132 C6orf89 C9orf40 CA12 CAB39L CALD1 CALM1 CAMK2D CAND1 CANT1 CANX CAPN12 CAPN2 CAPN6 CARHSP1 CASP4 CATSPERZ CAV1 CCAR1 CCBE1 CCDC125 CCDC127 CCDC14 CCDC59 CCDC92
CCND1 CCND3 CCNE1 CCNT1 CCP110 CCT2 CCT5 CD28 CD47 CD55 CDC25B CDC42EP3 CDK2 CDKN1B CDKN2A CDKN2C CDV3 CEBPA CENATAC CENPB CENPE CENPF CENPL CEP104 CEP126
CEP250 CEP295 CEP350 CEP41 CEP57 CEP72 CFAP210 CFAP97 CFL2 CGN CHCHD10 CHD3 CHD4 CHD7 CHEK2 CHGA CHML CHMP1B CHMP2B CHMP4B CHMP7 CHRM5 CHRNA1 CIBAR2 CIMIP2A
CISD2 CITED2 CKAP2 CLDN4 CLIC3 CLIP1 CLMP CLPTM1L CLTC CMBL CMTM3 CMTM6 CMTM8 CNDP2 CNOT2 CNOT7 CNRIP1 CNTNAP2 COL21A1 COL27A1 COL4A2 COL9A3 COLEC12 COMMD3 COMMD3-BMI1
COMMD6 COPS6 CORO2A COX16 COX20 COX5B CPM CRACDL CRTAC1 CRTC3 CRYAB CRYBA2 CRYBG2 CRYBG3 CSAG1 CSAG2 CSAG3 CSF1R CSNK1G1 CTCF CTNNAL1 CTNND1 CTSB CTSF CTSH
CTSV CTSZ CTTNBP2 CUL1 CUL4A CUTA CWC15 CXorf49B CXorf65 CYBA CYFIP1 CYP19A1 CYP2C18 CYP3A7-CYP3A51P CYRIA CYRIB DAB2 DAG1 DBI DDB1 DDX10 DDX17 DDX23 DDX3Y DDX5
DEGS2 DEK DENND1A DERL1 DHFR DHRS1 DHX34 DIAPH3 DICER1 DIS3 DLAT DLEC1 DLGAP3 DLX3 DLX4 DLX5 DLX6 DNAAF11 DNAJB12 DNAJB14 DNAJC1 DNAJC2 DNAJC6 DNAJC9 DNASE1L1
DND1 DNMT3L DNPEP DNPH1 DPAGT1 DPEP2 DPEP3 DPF3 DPH7 DRC7 DSC3 DSG2 DSPP DSTN DUS1L DUS4L-BCAP29 DVL3 DYNC1LI1 DYNLL2 DYNLRB2 DYNLT3 DYRK2 E2F1 EED EEF1AKMT1
EEF1B2 EEF1D EFHD2 EFNA1 EFNB2 EFR3A EGFL8 EGFR EHBP1 EI24 EIF1AY EIF2S1 EIF4G1 EIF5 ELF3 ELF4 ELOF1 ELOVL6 EMP2 ENAH ENOSF1 EPAS1 EPB41L3 EPHA3 EPHB4
EPN3 EPS8 ERBB3 ERC2 ERO1A ERVV-1 ERVW-1 ESD ESRP2 ETS2 EVL EXOC3 EXOC3L2 EXOSC8 EZH2 EZR F11R FAABTP FAAP20 FAIM FAM120A FAM120AOS FAM135A FAM13A FAM174C
FAM187A FAM76B FAM78A FAM8A1 FARSB FASN FBXL3 FBXO25 FBXO4 FBXO9 FBXW5 FCGR1A FCHSD2 FDX1 FERMT1 FHL2 FIGN FKBP1A FLAD1 FLVCR2 FMR1 FNIP2 FOLR2 FOXO6 FRG1
FRS2 FSAF1 FSTL3 FTH1 FURIN FYB1 FYRD1 FZR1 GAB2 GABRA3 GALNT1 GALNT11 GALT GASK1B GATA2 GATA3 GATA6 GCM1 GCSH GGCX GIGYF2 GK5 GLB1 GLYAT GM2A
GMPPB GNA11 GNAI1 GNB4 GNG12 GNS GOLGA4 GOLGB1 GOPC GPATCH4 GPD2 GPHRA GPR157 GPR78 GPX4 GRAMD2A GRB2 GREB1L GRHL2 GSE1 GSK3B GSPT1 GTF2F2 GTF3A GUCY1A2
GUK1 GXYLT1 H3-3B HACD2 HAND1 HAVCR1 HBG1 HDGF HDLBP HEBP2 HECTD1 HELZ HERC3 HERPUD2 HES4 HEXIM1 HGSNAT HIC2 HIF1A HILPDA HLA-DRB3 HLA-E HMGN2 HNRNPAB HNRNPM
HNRNPR HNRNPU HOMER1 HOMEZ HOOK1 HOOK3 HOXB7 HOXC6 HOXC9 HPS1 HRNR HSD17B11 HSF1 HSPE1 HSPH1 HTATIP2 HTATSF1 HTD2 HTN1 HTRA4 ICA1L ICE1 IDH2 IL17RA IL36RN
ILF2 IMPA2 INAVA INIP INO80B INSIG1 INSL4 INTS4 INTS6 IPO8 IQGAP1 IRAK1 IRF2BP2 IRX2 IRX4 ISM2 ISY1-RAB43 ISYNA1 ITGA5 ITGA6 ITGB5 ITPRIPL2 JAG2 JDP2 JTB
JUP KANK4 KAT14 KCNAB2 KCNJ13 KCNV1 KCTD12 KCTD20 KDM1B KDM5D KHDC1L KHSRP KIF11 KIF13A KIF16B KLF3 KLF6 KLHDC10 KLHL23 KMT2C KPNA2 KPNA3 KRR1 KRT18 KRT19
KRT8 KTN1 LAD1 LAMA1 LAMA5 LAMB1 LAMC1 LAMP1 LAMP2 LCORL LDLRAD3 LEPROT LGALS12 LGALS16 LHX4 LIFR LIMA1 LIMK2 LIN28B LLPH LMBRD2 LMNA LMOD2 LNPK LRCH1
LRP6 LRPAP1 LRRC1 LRRC14 LRRC58 LRRC61 LRRFIP1 LRRFIP2 LTBP1 LY6E LY6G5C LY6G6C LYN LYPD2 LYRM2 MACROH2A1 MAGEA12 MAGEA2 MAGEA3 MAGEA6 MAGEA8 MAGED1 MAL2 MAMDC4 MAN1A2
MAP3K8 MAP4K5 MARCHF6 MARVELD2 MBNL2 MBNL3 MCM8 MCUB MDM2 MED10 MED12 MED12L MED4 MED6 MEIG1 MEIS2 MEPCE MESD METRNL METTL2B METTL6 METTL8 MFAP5 MGAT4A MGLL
MGMT MICALL1 MIDEAS MITD1 MITF MIURF MKI67 MMGT1 MMP14 MMP19 MOB3B MORC4 MPO MPP2 MPPE1 MPZ MPZL1 MRE11 MRFAP1 MRFAP1L1 MRPL11 MRPL24 MRPL35 MRPS21 MRPS34
MRRF MSL3B MSX2 MTARC1 MTIF3 MTMR1 MTMR2 MTMR6 MTSS2 MTUS1 MTUS2 MUC1 MUC15 MUC5B MUSK MXRA7 MXRA8 MYCBP2 MYD88 MYH10 MYH9 MYL11 MYO5B MYO6 MYOF
MZT2A N4BP2L2 NAA50 NAGK NAIF1 NAP1L1 NAV1 NBPF1 NBPF10 NBPF14 NBPF20 NBPF26 NBPF6 NBPF8 NCAPG NCAPH NCAPH2 NCBP1 NCK2 NCOA1 NCOA6 NCOA7 NDFIP2 NDUFA6 NDUFS1
NDUFS6 NDUFV3 NECTIN4 NEDD9 NEK3 NEK6 NEK9 NEMF NENF NEURL3 NFATC2IP NFKB1 NFKBIA NFRKB NHERF1 NIBAN2 NICOL1 NIPBL NKD2 NLRP2B NMI NMRAL1 NMRK1 NNT NOL8
NOP14 NOP56 NOSTRIN NPB NPC2 NPIPA3 NPNT NPRL3 NR2F1 NR2F2 NR6A1 NRIP1 NSD3 NSFL1C NUDT5 NUP107 NUP153 NUP155 NXPH3 ODAM ODR4 OLFML1 OLR1 OPLAH OR11G2
OSBPL10 OSBPL11 OSR2 OSTF1 OSTM1 OTULIN P3R3URF-PIK3R3 PA2G4 PAGR1 PALLD PALM3 PALS1 PAPOLA PAQR3 PAQR8 PAWR PAX9 PBK PCLAF PCNT PCSK6 PDCD6IP PDE4DIP PDGFB PDPK1
PDSS2 PEAK1 PEG3 PERP PET100 PET117 PEX26 PFKP PGC PGF PGP PHF20L1 PHKB PHLDB2 PHPT1 PICALM PIGF PIGM PIK3CB PIKFYVE PIP5K1B PIP5K1C PITX1 PKIA PKIB
PKN2 PKP4 PLA2G12B PLAC8 PLEK2 PLEKHA6 PLEKHF1 PLEKHG3 PLGLB1 PLS1 PLXDC2 POLA2 POLR2L POMK POMP POTEE PPAN-P2RY11 PPARG PPCS PPIG PPME1 PPP1R12A PPP1R13L PPP1R15B PPP1R3D
PPP2R3C PPP3CA PRC1 PRG2 PRKAR1A PRKD3 PRKRIP1 PROM2 PROSER1 PRP4K PRPF19 PRPF4 PRR5 PRRG2 PRTG PSMC1 PSMC3 PSMD5 PSME3IP1 PSMF1 PTBP3 PTGES PTGR2 PTGR3 PTK2
PTN PTP4A1 PTPRA PURA PUS7L PXDN PXMP4 QKI RAB11FIP1 RAB11FIP4 RAB12 RAB14 RAB21 RAB2A RAB31 RAB33B RAB3IP RAB40B RAB6A RABL3 RABL6 RAD21 RAD23B RAD51C RAI14
RANBP1 RAP1B RAPGEF1 RAPGEF2 RASSF7 RB1 RBM22 RBM23 RBM26 RBM3 RBM41 RBM47 RBMS1 RDX REEP1 RELL1 RER1 RFC3 RFC5 RFK RGS16 RHOBTB2 RHOU RIOX2 RNASEH2B
RNASEH2C RNF103-CHMP3 RNF170 RNF217 RNPEPL1 RPGRIP1 RPL21 RPL22 RPL37 RPLP1 RPS19 RPS20 RPS21 RPS3 RPS4Y1 RREB1 RRM2 RRP7A RSPRY1 RTKN2 RTN4 RUNX1 RXRA S100A10 S100A11
S100A13 S100A14 S1PR2 SACK1H SAFB2 SATB1 SCAF11 SCD SDC4 SDHA SEC14L4 SELENOH SENP6 SEPTIN11 SEPTIN14 SEPTIN7 SERINC1 SERPINB8 SERPINB9 SERPINC1 SERTAD4 SET SETD3 SETD7 SFMBT1
SFT2D2 SFTPA2 SFTPD SFXN4 SGPP1 SH3BP5 SH3GL3 SH3GLB2 SHISA5 SHTN1 SIL1 SIRAL2 SKA2 SKIC3 SLAIN2 SLC12A3 SLC16A3 SLC25A10 SLC25A13 SLC25A15 SLC25A21 SLC25A36 SLC25A37 SLC28A3 SLC2A1
SLC30A1 SLC30A2 SLC35A3 SLC35E3 SLC35F2 SLC35F5 SLC38A10 SLC39A10 SLC39A4 SLC39A8 SLC40A1 SLC44A2 SLC49A4 SLC5A6 SLC6A15 SLC6A19 SLC7A2 SLC7A4 SLC7A6 SLC7A7 SLC7A9 SLCO4A1 SLU7 SMAGP SMAP1
SMARCA2 SMC3 SMDT1 SMIM14 SMIM36 SMPD2 SNAI2 SNAP29 SNAPIN SNRPB2 SNU13 SNX10 SNX17 SNX18 SNX4 SNX5 SNX6 SNX9 SOCS6 SORD SOX12 SP3 SP6 SP8 SPART
SPATS2L SPMIP9 SPOP SPRYD7 SPTY2D1 SQLE SQSTM1 SRC SRD5A3 SREBF2 SRP14 SRPK1 SRPRB SRRT SRSF5 SRSF6 SRSF8 SSR4 ST13 ST3GAL1 STAG3 STARD10 STEEP1 STK16 STRN
STT3B SUCLG1 SUCLG2 SUGT1 SUMO2 SUPT16H SUPT20H SVIP SYNE2 SYNE3 SYNJ1 SYNJ2 TAB2 TACC1 TACC3 TAF11 TAF1D TANC2 TAOK3 TARDBP TBC1D12 TBC1D15 TBC1D4 TBL1XR1 TBX18
TBX3 TCAF1 TCEAL1 TCEAL4 TCEAL9 TCERG1 TCF25 TCFL5 TEAD1 TENM3 TET2 TFAP2A TFAP2C TFDP1 TFDP2 TFF1 TFIP11 TFRC TGFBR3 TGM1 TGOLN2 THOC3 THOP1 THSD7A THUMPD2
TIGD5 TIMM8B TIMMDC1 TIMP2 TINCR TJP2 TKFC TKTL1 TLE3 TLK1 TLN1 TM7SF3 TMBIM4 TMC8 TMCC3 TMCO1 TMED10 TMEM106C TMEM123 TMEM139 TMEM185B TMEM191C TMEM217 TMEM245 TMEM45B
TMEM52B TMEM94 TMOD3 TMPRSS13 TMPRSS2 TMPRSS4 TMX1 TNFAIP8 TNFSF10 TNIK TNKS2 TNNI2 TNNT3 TOGARAM1 TOMM22 TOPBP1 TOR1AIP2 TOX4 TPD52L1 TPM1 TPM3 TPR TPT1 TRABD2A TRAF3
TRAM2 TRAPPC10 TRERF1 TRIM13 TRIM27 TRIM4 TRIM9 TRIO TRIP12 TRIP13 TRMT6 TRPM2 TSC22D1 TSEN34 TSHZ1 TSLIG3B TSPAN1 TSPAN14 TSPAN5 TSPAN6 TTC3 TTC7A TTC9 TUBB4B TYRO3
UBA2 UBE2F UBE2H UBE2J1 UBE2J2 UBE2K UBE2NL UBE2Q2 UBL4A UCHL3 UFM1 UMPS UPK2 UQCR11 USH1C USP15 USP21 USP3 USP32 USP34 USP47 USP9Y UTY UXT VAMP8
VDAC3 VGLL1 VGLL4 VIL1 VMP1 VPS28 VPS36 VPS4B VPS72 VWA1 WBP1L WDR64 WLS WNT10A WNT7B WWC1 WWC3 WWOX XAGE2 XAGE3 XYLB XYLT1 YAF2 YAP1 YDJC
YEATS4 YIPF2 YTHDF1 YTHDF2 YWHAH YY1 ZBED1 ZBTB7A ZC3H12C ZC3H13 ZDHHC14 ZDHHC24 ZFHX3 ZFP36L1 ZFP91 ZFR ZFY ZHX1 ZMYND11 ZNF148 ZNF280A ZNF292 ZNF37A ZNF385A ZNF395
ZNF512B ZNF557 ZNF664 ZNF750 ZNF761 ZNF800 ZNRF1

Down-regulated or lower (590):
ENPP4, LARP6, ZNF606, GFM1, GABRA5, HMGA2, GALNT14, ENO1, ADH5, RGS14, STOX2, DES, DCP1B, BARX1, PWWP2A, BRINP1, UBE2C, FNDC4, IFI16, CDCA7L, SLC22A2, CNNM1, DOC2B, PLAAT3, IRX3,
ANOS1, CORIN, CACNA2D1, TCP11L1, RSPH10B2, TRIB2, SCGB3A2, INPP5F, JAML, CA4, ULBP1, ARL4A, RHOT1, TTC19, NHLH2, MAP3K13, WDR55, ZNF618, RPRM, FGL1, CLDN19, SLC7A11, HDX, YARS1, PCED1B,
SUSD3, AGBL1, MTSS1, MT1H, ARHGEF25, RDM1, LDB2, ATP6V1E2, USP22, PODXL, TRIM61, GLI3, PCDHB15, H2BC14, FGF4, DECR1, SUSD2, CA8, FGF19, SYN2, P2RY1, SHF, CD58, PRKCB, ADAM23,
BBS9, NETO2, ACOT7, FAT4, BCAN, NEFH, PTGR1, FAM114A1, UBE2S, FBXO16, F8A1, HLA-C, PCDHB16, SLC51A, KIF1C, SESN3, NMU, LRRC4B, PLSCR4, SOCS4, MAGEB2, KLF7, ATP12A, CREB5, ANKRD29,
CD81, C8orf34, ENPP1, BICC1, NPPC, SYAP1, GSTM1, BRWD3, CFP, GLIPR1L1, HENMT1, STK39, ABI3, BATF3, LRCH2, TCEA1, PCDHB5, MT2A, HEY2, TERF1, CALCOCO2, FOXA3, SMOX, PLCB4, USP32,
KDR, ZNF578, HS3ST3A1, CLIC2, LRRN1, TUBB4A, DGCR6L, LEFTY1, NLGN1, CCL2, MTHFD2, NES, TSC22D3, C19orf85, CRYM, LRP3, EHD2, CAMLG, TRDN, SLC2A6, TUBB2A, ZNF334, TEX15, SCARA5, RAB32,
EIF4A1, ZIK1, KCNQ2, MT1F, TSR2, CACHD1, INTS6L, ADA2, CERK, GAD2, GABRB3, OSBPL5, LYPD1, ATF7IP, TUSC1, DENR, ADAMTS12, VRK1, CXCL12, ARMH4, NCS1, KCNJ12, CDKN1C, ZRSR2, LOC102724560,
HMX1, UTF1, CRABP2, ARG2, CARS1, SYT6, UCHL1, ADGRL1, TFPI2, FAHD2B, PLSCR1, GNPDA1, CRIPTO3, NAP1L2, TMEM232, SLC38A1, OLIG2, PPP1R1A, CXADR, OLFM1, NUDT10, NODAL, EFEMP2, MYO1D, AASS,
FGD4, CBLN1, PTP4A3, KCNK1, DFFA, RAPGEF3, PCBD1, ZNF717, FOSL1, ELOVL4, KCNN1, PRSS12, TP53I11, ZIC3, GFPT1, EHHADH, RAB39B, CAMTA2, GPT2, SLC16A9, GPR162, ARC, SPINK5, CFAP53, MBD4,
DPYSL3, ZNF711, RHEBL1, FABP6, PMAIP1, CHST15, TRAF5, TOX2, GLI2, GPR27, ANXA6, TRIM44, CRMP1, GGCT, MMP24OS, PAPSS2, AJAP1, CMKLR1, TSTD1, RAC2, DNAAF3, GALP, CLEC4D, PRTFDC1, RAB37,
NUDT11, CACNA2D2, OXCT1, BTN2A2, DMRTA1, ARMC1, LPAR3, HPGD, LPAR1, UNC5B, SDC2, SLC4A3, ZMYND8, MUCL3, MOGAT3, FLRT1, SMIM10, FXYD6-FXYD2, SPRYD4, CCHCR1, HLA-A, FAAH2, CDC50B, CLSTN1, MMP9,
CDKL2, GPC3, ZNF257, POU3F1, TBCA, MT1M, MEF2B, PRUNE2, H2AC4, RIBC2, STAB1, NEFL, TRABD2B, PARP14, SLC16A2, RRM2B, CALB1, AFG3L2, CBFA2T3, PTPMT1, PRDM14, MRI1, RBMX, PABPC4L, FYN,
ZNF827, GDF3, DIPK1B, EPHB2, PKN1, NANOG, GARIN5A, FLNC, BACE2, NUDT13, C1QTNF2, HRH2, C17orf75, EGLN3, LIM2, VSIG10, LYNX1, VSNL1, CISD3, CSE1L, DCLK1, BLVRA, ZNF35, UGT3A1, TMTC1,
TMEM42, UST, NGFR, ESRP1, MT1E, HMGCL, HOMER3, SNCG, SHPK, ZSCAN10, RPF1, CADPS, MAGEH1, ZNF22, ELOVL5, ARMCX2, DUSP4, MLPH, SLC16A12, PPP1R26, AUTS2, FABP5, UGCG, SCRN1, EEF1A2,
GPAT2, RPS8, IGLON5, DNM1L, DHRS4L2, ERGIC1, GUCA1ANB-GUCA1A, ZDHHC9, JPH3, NUDCD1, CRYGD, SMARCC1, PTPRN, CDH26, AK4, TMSB15B, GJA1, RASL11B, DKK3, PARM1, CDH15, TDRD5, B4GALNT1, TFAP2B, CTPS2,
ACOT8, RNF180, C14orf132, NKD1, SCNN1A, KCNK15, INHBE, FKBP1B, SCCPDH, MACF1, GPNMB, MSH6, MAGED4B, DLK1, ITGA9, PPP1R1B, ZNF98, KIFBP, CYB5A, ST6GALNAC3, ARRDC2, KCNQ1, LRRC9, PROK2, ADD2,
CAVIN3, EIF1AX, STK33, WWP1, VCAN, CHAC1, PGGHG, DPPA4, TEX30, SLC7A3, APBB1, HLA-B, EDA, ARHGAP22, FBLL1, SPOCK1, VAT1L, EPHB1, MRPL51, GAP43, ZNF676, POLE4, SALL2, PTK7, COL6A1,
RASD1, ZNF729, GSPT2, ALDOC, LEFTY2, HOXA13, CCL26, CAPN13, COL20A1, CAV2, BEND4, PTPN5, TXNIP, THEMIS2, RESF1, PDE5A, TRPV1, FAM171A1, NDC1, PLAAT5, ZNF660, PACSIN1, PCSK9, CD200, TSPAN18,
UMODL1, RBP1, SLCO4C1, SFRP2, RHBDD1, ZNF418, ARMCX3, C1orf226, GRB14, TRO, SNURF, H1-3, USP44, TENT5B, PCDH18, ABI2, PCOLCE2, HPN, CLEC2L, ZIC5, CHST9, LRRC8C, MYO3A, TMEM271, SLC7A1,
PSMD11, GAD1, ITM2C, ABLIM1, CYP2R1, PRSS21, IRX1, MLEC, BCL11B, TLL2, PRRX2, ELFN1, DBN1, LINGO1, EDARADD, CCDC15, MRC2, STAT5A, BCAT1, LTA4H, AP2M1, SHMT2, GATA5, FBXO2, EFEMP1,
PTGS1, PVR, STOM, MYO15B, CD24, SETD5, CERS6, TAFA5, G0S2, MUC12, LIMD2, CDIP1, GOLPH3L, JARID2, ZNF134, DRC11, ZNF461, NT5DC2, SLCO5A1, VIM, MID2, TMEM216, CR1L, LIN28A, RPL22L1,
MT1G, SLC44A5, SMIM18, SHC2, GBGT1, ETV5, PCNX2, MYOZ1, PCDH10, IFI27L2, SMIM10L2B, SRPX, POMC, SLC5A9, MAP3K21, INA, PDLIM4, MLF1, SEMA6A, FZD2, GPX3, TLCD3B, DPPA5, LYPD6, NECAB1,
GRIK4, THY1, SYT10, MRPS24, P2RX1, ATPAF1, PRAC1, UGT3A2, SCN5A, CAMKK1, RND3, H2BC1, RPS6KA2, TSPAN2, SEPHS1, ARHGAP4, ZNF492, QDPR, NTS, LOXL1, SCG3, CD52, CASC3, PRDX4, BEND5,
KIF1A, SHC3, IGDCC3, JADE1, LSAMP, ZNF197, GABRQ, VRTN, PDE9A, NACAD, ID4, TRNP1, GSTP1, SALL3, ODAD4
